# GSE102757 1 V 0 PANOBINOSTAT MOUSE

Organism: Mus musculus
Source: Enrichr library RummaGEO DrugPerturbations 2025
Set type: genes differentially expressed after treatment with a drug or compound
Resource: https://rummageo.com/

Up-regulated or higher (995):
2510039O18Rik, Aagab, Aamp, Abcb7, Abhd13, Abhd17a, Abhd18, Abhd2, Abhd6, Abi2, Abt1, Abtb1, Abtb2, Acap3, Aco1, Acox1, Acsl3, Acsl4, Actr10, Acvr2a, Adgrl1, Adipor2, Adpgk, Aebp2, Afdn,
Agfg2, Agps, Ahdc1, Ahi1, Aida, Ak2, Akap1, Akap5, Akirin1, Alad, Aldh7a1, Alkbh5, Alpk2, Ampd2, Amph, Angptl1, Angptl6, Ankrd12, Ankrd54, Anxa2, Aopep, Ap1ar, Ap3d1, Ap3m1, Ap5m1,
Apcdd1, Apeh, Aph1a, Api5, Apold1, Aprt, Arap1, Arf4, Arhgap1, Arhgap12, Arhgap10, Arhgap5, Arhgef25, Arid3b, Arid5b, Arl16, Arl5a, Arpc5l, Arrdc1, Asb7, Asf1a, Asic3, Atad1, Atat1, Atf6,
Atg101, Atg13, Atl1, Atl2, Atp2a2, Atp5po, Atp6v0a2, Atp6v0e, Atp6v1a, Atp6v1e1, Atp6v1g1, Rad54l, Atxn2, B4galt5, Baiap2, Baiap3, Baz2a, Bcl9l, Bcorl1, Bdh2, Birc5, Bloc1s4, Bltp1, Bltp3a, Bmp2k,
BOD1L1, BOLA2B, Boll, Brf1, Bri3bp, Brpf1, Btg2, Bzw1, C2cd2l, Cadm4, Calcoco1, Calu, Camkk1, Camsap1, Capn10, Capn12, Capzb, Carm1, Castor2, Cbll1, Cc2d1b, Ccdc112, Ccdc134, Ccdc137, Ccdc152,
Ccdc187, Ccdc28a, Ccdc32, Ccdc86, Ccnh, Ccnk, Cct3, Cct6a, Cct7, Cd200r1, Cdc14b, Cdc37l1, Cdc42ep2, Cdc45, Cdip1, Cdk7, Cdk9, Cdkn1a, Cdkn2d, Cdr2, Celf3, Cemip2, Cenpp, Cenpu, Cept1,
Cfap184, Cfap418, Cfap57, Chchd2, Chml, Chmp5, Chp1, Chpf2, Chuk, Ciao1, Cinp, Clcn7, Cldn10, Clic4, Cluh, Cntnap2, Coa5, Coa6, Col20a1, Copa, Coq10b, Coq2, Coro1c, Coro2a, Cotl1,
Cox14, Cox5a, Cox6a1, Cox6b1, Cox7a2l, Cpne3, Cpsf4, Cramp1, Creb3, Crip1, Crnkl1, Cry1, Cry2, Csnk2a2, Ctnnal1, Ctns, Ctsc, Ctsl, Cul2, Cxadr, Cxcr2, Cyb561, Cyb5r1, Cyfip2, Cyth1,
Dcaf11, Dcaf5, Dclre1c, Dcun1d4, Dcun1d5, Ddx24, Ddx42, Ddx50, Ddx55, Dgke, Dhrs1, Dhx16, Dhx29, Dhx37, Dhx57, Dlat, Dmd, Dnaaf2, Dnaja2, Dnajc12, Dnajc25, Dnajc28, Dnajc3, Dpf1, Dpm1,
Dpp3, Dpysl2, Dqx1, Dusp18, Dusp7, Dynll1, Dyrk3, Eaf1, Ece1, Edem3, Edrf1, Efr3b, Egr1, Eif1ad, Eif2b1, Eif2s1, Eif4a3, Eif4ebp2, Eif5a, Eif5b, Ell, Eloa, Elovl6, Emc6, Eme2,
Enoph1, Epb41l2, Epb41l5, Epg5, Epm2aip1, Eps15, Erc1, Ercc2, Erich1, Erp44, Etnk1, Etv3, Etv5, Exosc2, Ext1, Fam13a, Fam199x, Fam220a, Fam222a, Fam227a, Fam76a, Fam91a1, Fancm, Farsb, Fas,
Fbxl18, Fbxl20, Fbxo33, Fbxo46, Fdft1, Fdps, Fdxr, Ferry3, Fgd6, Fgf9, Fgfrl1, fh, Fhip1b, Flvcr2, Flywch1, Fnip1, Foxa1, Fry, Fryl, Fth1, Fxr2, Fyttd1, Gab3, Gabarapl2, Gadd45g,
Gale, Garnl3, Gart, Gas2l1, Gcc2, Gch1, Gdf11, Gemin5, Gfm1, Gfod2, Gga2, Ggps1, Ginm1, Gins2, Gjd3, Gldc, Glmp, Gls2, Gna11, Gnai3, Gnb1, Gnb5, Gng3, Gns, Golgb1,
Got2, Gpn3, Gpr137c, Gpr152, Gprasp1, Gprasp2, Grina, Grpel1, Gtf2e2, Gtf2h1, Gtf2h4, Gtpbp3, Gxylt1, H1f0, H1f4, H2ax, Hadh, Hadhb, Hat1, Haus6, Hbs1l, Hcfc2, Hdac1, Hdac6, Helz,
Hexim1, Hibadh, Hic2, Hinfp, Hipk1, Hmgcl, Homer1, Homez, Hpf1, Hsbp1, Hsdl2, Hsf1, Hspa12a, Hspa13, Hspa9, Hycc2, Hyou1, Icam5, Idh2, Ier2, Ier5, Iffo1, Iffo2, Igsf3, Il13ra1,
Ilrun, Impdh1, Impdh2, Inpp5f, Insl6, Insr, Ip6k1, Ipo13, Ipo7, Iscu, Itm2c, Itpr1, Kansl3, Katnbl1, Kcnc3, Kcnh7, Kdelr2, Kdm5a, Kdm5b, Kdsr, KIAA0930, Kif1c, Kif21b, Kin, Klc1,
Klc3, Klf16, Klhl21, Klhl24, Klhl25, Klhl28, Kmt5a, Kyat1, Kyat3, L2hgdh, Lactb, Lactb2, Lamp1, Lamp2, Lamtor3, Lcat, Lcmt1, Ldhb, Lime1, Limk1, Lims1, Lipa, Lmbrd2, Loxl3, Lpin1,
Lrrc17, Lrrc28, Lrrc46, Lrrc7, Lrrtm4, Lrtm1, Lsm1, Lurap1, Ly75, Lynx1, Lysmd3, Lztfl1, Maea, Magohb, Man2b1, Manf, Map2k1, Map2k3, Map3k13, Map3k14, Map3k3, Map3k7, Map3k9, Map4, Gck, Map4k2,
Map7d1, Mapk3, Mapkapk2, Marchf2, Marchf9, Mars2, Mboat2, Mboat7, Mcam, Mcfd2, Me2, Med28, Mef2b, Men1, Mettl13, Mettl17, Mettl25b, Mgat4a, Mia3, Micu1, Mier2, Mindy2, Mindy3, Mknk2, Mlana,
Mlxip, Mmp17, Mocs2, Mgat2, Mogs, Morn3, Mosmo, Mpc1, Mpzl1, Mrm2, Mrpl13, Mrpl20, Mrpl22, Mrpl34, Mrps12, Mrps21, Mrps26, Mrps31, Mrto4, Mtap, Mtmr14, Mtmr4, Mtmr6, Mturn, Mvb12a,
Mvd, Mvk, Mxra7, Mycbp, Myzap, Naa20, Naa30, Napepld, Napg, Ncaph, Ncbp1, Nceh1, Ncoa4, Ndrg1, Ndrg4, Ndst2, Ndufa8, Ndufs5, Nectin2, Neurl1a, Nfatc2ip, Ngrn, Nherf1, Nipa2, Nipsnap1,
Nlk, Nmd3, Nmt2, Noa1, Noc3l, Nolc1, Nova1, Npc1, Nr4a2, Nr6a1, Ntaq1, Nub1, Nudt22, Nup188, Nup85, Nxpe3, Ogfod1, Id3, Orc1, Orc6, Ormdl2, Ormdl3, Ostf1, Ostn, Ovgp1,
P3h1, P4hb, Pacsin3, Paf1, Paqr5, Pcgf3, Pcyox1, Pcyt2, Pdcd2l, Pdcd6ip, Pdcl3, Pde6d, Pdia6, Pdlim5, Pdpk1, Pdxk, Peds1, Per1, Per2, Pex10, Pex6, Pgam1, Pgam5, Pgpep1, Phb2,
Phc2, Phf13, Phyhd1, Pi16, Pi4k2a, Pi4kb, Pigb, Pigm, Pin1, Pip4k2b, Plcb3, Plekhb2, Plekhh3, Plekhm3, Plgrkt, Plxdc1, Pnkd, Pnp, Poldip2, Polr1d, Polr1g, Polr2e, Polr2g, Polr2h, Polr2k,
Polrmt, Pop4, Pou2f1, Ppan, Ppat, Ppia, Ppif, Ppm1k, Ppm1m, Ppp1ca, Ppp1r18, Ppp1r35, Ppp5c, Prkab2, Prkaca, Prkcd, Prkci, Prkrip1, Prkx, Prob1, Proser1, Prpf39, Prpf40b, Prpf6, Prpsap1,
Prr14l, Prrc1, Psen2, Psmd3, Psmd5, Psors1c2, Ptch1, Ptch2, Ptpn1, Ptprd, Pwwp3b, Pxk, Pxn, Pycr2, Rab12, Rab18, Rab1a, Rab3a, Rab3d, Rab3ip, Rab5b, Rab6a, Rabac1, Rae1, Ralgds,
Ramac, Ranbp1, Rangrf, Rasl11b, Rassf8, Rbks, Rbm34, Rbm38, Rcl1, Rdh10, Rdh11, Rell2, Renbp, Retsat, Rflnb, Rgs11, Rhebl1, Ric1, Rida, Rigi, Rilpl1, Ripk2, Rita1, Rmnd5a, RNASET2,
Rnf138, Rnf225, Rngtt, Rnmt, Ro60, Robo3, Rpap3, Rpia, Rpl27, Rpl29, Rpl3, Rpl36a, Rpl38, Rplp1, Rpn1, Rps18, Rps19bp1, Rps2, Rps21, Rps29, Rps6kl1, Rragd, Rras, Rrp9, Rrs1,
Rsbn1, Rsbn1l, Rskr, Rsrp1, Rtf1, Rtraf, Rubcn, Rundc1, Rxrb, Sack1e, Sall3, Samd4b, Sap18, Saraf, Sart3, Saxo6, Sbno1, Sc5d, Scarb1, Scly, Scrib, Scube1, Sdcbp2, Sde2, Sdhb,
Sdhc, Sec11c, Sec23a, Sec23ip, Sec24a, Sec24c, Sec62, Secisbp2l, Selenoi, Selenok, Senp7, Serpinf2, Sesn3, Setd3, Setdb2, Sf3b5, Sft2d2, Sfxn2, Sfxn4, Sgpl1, Sgsm3, Sgtb, Sh2d5, Sh3bp1, Sh3pxd2b,
Shc4, Shq1, Simc1, Sin3b, Sipa1, Sir2l1, Sirt3, Sirt7, Siva1, Slc16a1, Slc18a2, Slc25a1, Slc25a16, Slc25a19, Slc25a25, Slc25a43, Slc25a44, Slc26a11, Slc26a2, Slc2a12, Slc2a4, Slc31a1, Slc35a2, Slc35h1, Slc39a14,
Slc40a1, Slc43a3, Slc44a2, Slc45a4, Slc6a6, Smg1, Smim26, Sms, Smu1, Snapc1, Snapc4, Snrpa1, Snrpb, Sntb2, Snx30, Soat1, Sod2, Spata2, Spata7, Spcs1, Sppl2b, Sptlc2, Srfbp1, Srp14, Srp68,
Ss18l1, Ssbp2, Stat3, Steep1, Stil, Stim1, Ston2, Strip1, Stx6, Stxbp1, Suclg1, Sun1, Susd3, Sv2a, Swt1, Syap1, Syngr2, Synj1, Syt11, Taf1c, Taf1d, Taldo1, Tamalin, Tanc1, Tanc2,
Tango2, Tars1, Tbc1d15, Tbc1d22b, Tbc1d31, Tbp, Tcf19, Tchp, Tcirg1, Tctn3, Tdrp, Terf2ip, Tex15, Tex9, Tfcp2, Thap11, Themis2, Thra, Thsd1, Timm17a, Tiprl, Tjap1, Tk2, Tle2, Tm2d2,
Tma7, Tmc4, Tmcc1, Tmcc3, Tmed2, Tmed4, Tmed9, Tmeff2, Tmem107, Tmem11, Tmem126a, Tmem131, Tmem156, Tmem263, Tmem59, Tmem70, Tmem87a, Tmem87b, Tmem9b, Tmf1, Tmie, Tnfaip1, Tnfrsf10b, Tnfrsf19, Tnfrsf1a,
Tob2, Tomm22, Tomm70a, Tor1a, Tpcn1, Tpp1, Tpp2, Tprg1l, Tprn, Traf4, Traf6, Trak2, Trappc10, Trappc13, Trappc4, Triap1, Trim11, Trim14, Trim6, Trip10, Trnt1, Tro, Trpv6, Tsen34, Tsku,
Tspan14, Tspan18, Tspoap1, Ttbk2, Ttc13, Ttf2, Tubb2a, Tubg1, Txlng, Txnip, Tyk2, Uap1, Uba5, Ubd, Ube2b, Ube2h, Ube2o, Ubqln1, Uchl3, Ufsp1, Ugdh, Uggt1, Ulbp1, Unc119b, Unc13d,
Ung, Uqcrc1, Urb1, Usp12, Usp19, Usp2, Usp25, Usp28, Usp33, Usp37, Usp38, Utp11, Utp4, Vac14, Vamp1, Vav2, Vezt, Vgll1, Vps13a, Vps13c, Vps13d, Vps33b, Vta1, Wbp1, Wdcp,
Wdfy2, Wdhd1, Wdr35, Wdr5, Wdr70, Wdr74, Wipi1, Wls, Wnt3, Xpc, Xpnpep3, Xpo5, Xpr1, Yif1a, Yipf1, Ypel3, Ywhag, Zbtb6, Zc3hav1, Zcchc18, Zdhhc13, Zdhhc5, Zfp142, Zfp281, Zfp346,
Zfp354c, Zfp385a, Zfp503, Zfp516, Zfp598, Zfp655, Zfp667, Zfp691, Zfp697, Zfp703, Zfp710, Zhx1, Zmat3, ZNF23, ZNF251, ZNF280B, ZNF408, ZNG1A, Zswim4

Down-regulated or lower (1004):
Abcb9 Abracl Accs Acin1 Ccr9 Acp4 Actr3 Actr8 Adam19 Agfg1 Ahctf1 Aim2 Akap7 Akap9 Akt2 Aldh16a1 Alkbh3 Amdhd1 Amz1 Anapc1 Angel2 Ankrd22 Anks1 Anp32a Anp32b
Ap1s2 Apbb1ip Apc Apod Apoe Aptx Arb2a Arfrp1 Arhgap11a Arhgap30 Arhgap9 Arhgef2 Arhgef40 Arid1a Arid2 Armc5 Arrb1 Art4 Asb3 Ash1l Aspm Asxl2 Atad2 Atad2b Atf1
Atf7ip Atl3 Atp11c Atp5f1c Atp6v0d2 Atp9b Atpaf1 Atrx Atxn7 Atxn7l3 Auh Aurka Aurkaip1 Aven Avpi1 Azin2 B3glct Banp Basp1 Baz1b Baz2b Bbln Bcar3 Bcl11b Bcl2
Bcl7a Bcl7b Bclaf1 Bend3 Birc2 Bloc1s6 Bmi1 Bmp1 Bola1 Borcs7 Bptf Brd10 Brd8 Brd9 Brip1 Brwd1 Btk Cacna1d Calm2 Casd1 Cast Cbfa2t3 Cbl Cblb Cbx4
Cbx5 Cc2d2b Ccar1 Ccar2 Ccdc12 Ccdc125 Ccdc18 Ccdc69 Ccdc71 Ccdc71l Ccnb2 Ccnf Ccnjl Ccnl1 Ccnl2 Cd248 Cd28 Cd3d Cd3e Cd47 Cd5 Cdc27 Cdca2 Cdk12 Cdk17
Cdk5rap2 Cdkn2c Cdt1 Cela1 Cenpf Cenpl Cenps Cep135 Cep57 Cep57l1 Cep63 Cep72 Cep85 Cep85l Cep97 Cerk Cers5 Cetn3 Cfap144 Cfap97 Chd1l Chd3 Chdh Chmp3 Chrac1
Chst15 Chst2 Chtop Cish Ckap2 Ckap2l Clk1 Clspn Cnbp Cnot2 Cnot3 Cnppd1 Cnpy4 Cntln Cntrl Coa7 Coil Col5a1 Comtd1 Coq7 Cpsf2 Cr1l Cradd Creb1 Crebbp
Crem Crybg1 Csad Csde1 Csf2rb Csnk1a1 Csnk2a1 Cstf1 Cstf2 Ctbp1 Ctcf Ctdnep1 Ctdsp1 Ctps2 Cul1 Cul5 Cwc22 Cxcl16 Cxcr4 Cyb561d2 Cytip Cyth2 Daam1 Dbf4 Dcp1b
Dctd Dctn4 Dcun1d2 Ddhd1 Ddrgk1 Ddx1 Ddx23 Ddx39b Ddx3x Ddx5 Ddx54 Ddx59 Ddx6 Decr1 Degs2 Dennd1c Dennd2d Dennd6a Dgcr2 Dhx15 Dicer1 Dipk2a Dnai7 Dnajb12 Dnajb13
Dnajc17 Dnase1l3 Dnm2 Dnmt1 Dnmt3a Dock2 Dock8 Dph6 Drc8 Dstyk Dtwd1 Dtwd2 Dtx3l Dus3l Dusp11 Dusp4 Dynlt5 Dyrk1a E2f3 E2f8 Eapp Ebpl Ecd Egln2 Egln3
Eid2b Eif1b Eif4g2 Eif5 Elf1 Elf2 Elk4 Emd Endod1 Endou Enox2 Enpp4 Eogt Epc1 Epc2 Ephb4 Eps8l1 Eral1 Erbin Ercc6 Ermap Ermp1 Errfi1 Ets1 Exoc3
Exoc3l4 Exosc10 Ezh2 Faap100 Fadd Fam114a2 Fam193a Fam221b Fancd2 Fastkd2 Fbxo11 Fbxo4 Fbxo7 Fdxacb1 Fem1c Fermt3 Ffar2 Fibcd1 Fkbp10 Fktn Fli1 Flii Fmr1 Foxm1 Fsaf1
Fubp1 Fundc1 Fuom Fut4 Fxn Fyb1 G2e3 Gabpb1 Gabpb2 Galnt1 Galnt14 Ganc Garre1 Gata3 Gatb Gclm Get4 Gfer Gfi1b Gfm2 Gimap1 Gjb2 Glb1 Gm14569 Gmeb1
Gmeb2 Gna13 Gnal Golga1 Gon4l Gpr171 Gpr179 Gpr183 Gpr37 Gprasp3 Grb7 Grk2 Gse1 Gsk3b Gtf2a1 Gtf2i Gtf2ird2 Gtf3c3 Gtf3c6 Gucy1a2 Hcfc1 Hcn1 Hdac7 Hdgfl3 Heatr6
Hemgn Hemk2 Heyl Hif1a Hipk3 Hirip3 Hivep2 Hjurp Hk2 Hmg20a Hmgb2 Hmgn2 Hmgxb4 Hmmr Hnrnpd Hnrnpf Hnrnpll Hps1 Hspa4l Hus1 Huwe1 Iba57 Ibtk Icos Id2
Ift38 Iftap Ikzf1 Ikzf2 Ikzf3 Ikzf4 Il16 Il17rb Il18bp Il1b Il21r Il2ra Il7r Ilf3 Incenp Ing5 Ino80c Ino80d Inpp1 Insig1 Rif1 Ints14 Ints6 Ints7 Ip6k2
Ipo9 Iqgap2 Irag1 Irag2 Irak1 Irak4 Irf2 Irf9 Itgb3 Itsn2 Iws1 Jade1 Jade2 Jak2 Jmjd1c Kansl2 Kat2b Kat6b Kcnab2 Kcnj16 Kcnn4 Kctd18 Kctd3 Kdg4 Kdm1b
Kdm2a Kdm3a Kdm6a Keap1 Kif11 Kif14 Kif18a Kif5b Klf1 Klf11 Klf3 Klhl6 Kmt2e Kmt5b Knl1 Knstrn Kpnb1 Lad1 Lage3 Lamtor1 Larp7 Lbh Lcp2 Ldlr Lef1 Leprot
Leprotl1 Letm1 Lgals3 Lgals7 Lig1 Lig3 Limd2 Lmnb1 Lpar6 Lrp10 Lrp6 Lrrc8d Lsm12 Lsm14a Ltv1 Luc7l2 Luc7l3 Ly6e Lyrm2 Mafb Magi2 Majin Map1a Map2k7 Map3k1
Map3k5 Map4k4 Mapk6 Mapkbp1 Marchf7 Marcks Marveld1 Mat2a Matr3 Pcm1 Mcemp1 Mcl1 Mcm10 Mcm3 Mcm7 Mcur1 Mdga1 Meaf6 Mecp2 Med14 Metap2 Mettl16 Mettl22 Mettl6 Mfsd6
Mga Mgll Micall1 Mier1 Mier3 Miga1 Mios Mis12 Mki67 Mlec Mlh3 Mllt10 Mlst8 Morc3 Morf4l2 Mphosph9 Mre11a Mrpl18 Mrpl19 Mrpl47 Mrpl48 Mrpl57 Mrps16 Mrps30 Msantd3
Msh3 Msl1 Msl2 Msl3 Mtbp Mtf2 Mtmr9 Mtrr Mxd3 Myb Myo5a Nab1 Nap1l4 Nasp Nbn Ncald Ncbp3 Ncf1 Ncoa7 Ndc80 Ndufaf8 Ndufb2 Neil1 Nek2 Nek3
Nfasc Nfatc1 Nrf1 Nfkb2 Nfkbia Nfyb Nfyc Nhlrc2 Nipbl Nkap Noct Nol12 Myc Nox1 Npbwr1 Nr2c2 Nr3c1 Nrde2 Nrip1 Nrp2 Nsd1 Nsun4 Nuf2 Numa1 Ocel1
Odf2l Odr4 Oga Ogfr Oma1 Opa3 Otub1 Pafah1b1 Pank2 Panx1 Papola Pard3 Parp14 Parp9 Patj Patz1 Pbk Pccb Pced1a Pcgf5 Pcif1 Pck2 Pcnt Pdcd5 Pdcd7
Pde3b Pde4b Pde4d Pde8b Pdgfa Pds5b Pear1 Pecam1 Pet117 Pex11g Pfdn1 Pfkl Pfn4 Pheta2 Phf1 Phf14 Phf19 Phf23 Phykpl Pigc Pigk Pigq Plekha2 Plekha5 Plekhf2
Plekhg2 Plekhg3 Plekhn1 Plk4 Plod3 Plxnb1 Pmepa1 Pmm2 Pnisr Pnrc1 Pnrc2 Podnl1 Pofut1 Pogk Pogz Pola1 Pold3 Pole4 Polg Polr1b Polr2a Polr2i Polr3d Pon2 Ppcdc
Ppfibp1 Pphln1 Ppp1r10 Ppp1r12a Ppp1r15b Ppp1r16b Ppp1r3g Ppp2ca Ppp4r1 Ppp4r2 Ppp4r3a Ppp4r3b Prc1 Prkar1a Prkcq Prmt1 Prpf38b Prpf40a Prr12 Prrc2c Psd4 Psip1 Pstpip1 Ptbp1 Ptbp2
Ptgr3 Ptpmt1 Ptpn12 Ptpn2 Ptpn6 Ptpn7 Ptprc Ptpre Ptpro Ptrhd1 Puf60 Pus3 Pus7l Pwwp2a Qrsl1 Qser1 R3hcc1 Rab11b Rab11fip2 Rab23 Rab3gap1 Rab3il1 Rabep2 Rabif Rad18
Rad21 Rad50 Rad51ap1 Rad51d Raf1 Rapgef2 Rarres2 Rasa1 Rasa2 Rasal3 Rasgrp1 Rbbp6 Rbl1 Rbm14 Rbm25 Rbm33 Rbm39 Rbx1 Rccd1 Rdx Rel Rest Rfc5 Rgs12 Rgs3
Rhoh Ripk1 Rmi1 Rmp24 Rnaseh2c Rnf125 Rnf144a Rnf157 Rnf168 Rnf170 Rnf19a Rnf216 Rnf6 Rnpepl1 Rpap1 Rpf1 Rpp38 Rprd2 Rps13 Rreb1 Rrm1 Rrm2 Rsf1 Rsrc1 Rsrc2
Rufy1 Runx3 Ruvbl1 Ryr3 Sacs Safb2 Sars2 Satb1 Scaf11 Scaper Scfd1 Sec22a Sell Senp6 Sephs1 Sla Septin11 Spic Setd1b Setd2 Sf3b2 Sfi1 Sfmbt1 Sfpq Sfswap
Sft2d3 Sgo1 SGO2 Sh2d2a Shd Shisa2 Shisa5 Sidt1 Sipa1l3 Ska1 Ska2 Skil Slamf6 Slc16a3 Slc25a13 Gda Slc25a46 Slc35d1 Slc38a2 Slc38a3 Slc7a1 Slc9a8 Slf1 Slf2 Sltm
Smad5 Smarca4 Smarcal1 Smarcc2 Smarcd1 Smarce1 Smc1a Smc4 Smg7 Snrnp35 Snw1 Snx19 Snx9 Sos2 Sox4 Sp1 Sp3 Spata13 Spc24 Spdl1 Specc1l Spmip8 Spns1 Sppl2a Spta1
Srcap Srek1 Srek1ip1 Sri Srrm2 Srsf5 Srsf6 Ssh2 St8sia1 Stag2 Sting1 Strn3 Stxbp2 Suco Sumo3 Supt16 Suz12 Syk Sys1 Szrd1 Tab2 Tacc1 Tacr1 Tagap Tango6
Tapbpl Tars3 Tbc1d10c Tbc1d17 Tbc1d4 Tbce Tbrg1 Tcea1 Tceal1 Tcerg1 Tcf25 Tcf3 Tcf7l1 Tdg Tespa1 Tfec Thap7 Thy1 Timeless Tlk1 Tlk2 Tlnrd1 Tm7sf2 Tmco4 Tmem131l
Tmem177 Tmem185b Tmem209 Tmem254 Tmpo Tmx4 Tnfrsf13c Tnip3 Tnrc18 Top1 Top2a Top3b Topors Tor1aip1 Tpm1 Tpm4 Tprkb Tpx2 Trarg1 Trem2 Treml2 Trh Trib1 Trib2 Trim44
Trim56 Trim59 Trim68 Trip13 Trmt10a Trmt13 Trrap Trub2 Tsc1 Tsga10 Tspan31 Tspan32 Tspo2 Tsr2 Ttc16 Ttc32 Txndc9 Tyms Ubash3a Ubash3b Ube2e3 Ube2r2 Ubn1 Ubtf Uhrf1
Upf3a Usf2 Usf3 Usp18 Usp34 Usp47 Utp23 Utp3 Vamp8 Vezf1 Vgll4 Vim Vps13b Vps16 Vps33a Vps36 Vps72 Vsir Vwf Wac Wdr11 Wdr13 Wdr4 Wdr41 Wdr5b
Wipf2 Wtap Xiap Xkr5 Xpo1 Yap1 Yeats2 Yeats4 Yju2 Ythdc1 Ywhaz Zbtb1 Zbtb14 Zbtb38 Zbtb40 Zbtb8os Zc3h11a Zcchc4 Zcchc9 Zdhhc17 Zeb2 Zfp260 Zfp280d Zfp36l1 Zfp36l2
Zfp41 Zfp451 Zfp467 Zfp518a Zfp574 Zfp638 Zfp668 Zfp800 Zfp91 Zfr Zfx Zhx2 Zmat1 Zmat5 Zmiz1 Zmym2 Zmynd11 ZNF236 ZNF282 ZNF292 ZNF438 ZNF644 Zranb2 Zrsr2 Sp2
Zscan12 Zxdc Zzz3

Study: GSE102757
